CYB5R2
Homo sapiens, Harmonizome dataset LINCS L1000 CMAP CRISPR Knockout Consensus Signatures

cytochrome b5 reductase 2. The protein encoded by this gene belongs to the flavoprotein pyridine nucleotide cytochrome reductase family of proteins. Cytochrome b-type NAD(P)H oxidoreductases are implicated in many processes including cholesterol biosynthesis, fatty acid desaturation and elongation, and respiratory burst in neutrophils and macrophages. Cytochrome b5 reductases have soluble and membrane-bound forms that are the product of alternative splicing. In animal cells, the membrane-bound form binds to the endoplasmic reticulum, where it is a member of a fatty acid desaturation complex. Alternative splicing results in multiple transcript variants. [provided by RefSeq, Nov 2014] (NCBI Entrez Gene Database, 51700)

Link: https://ncbi.nlm.nih.gov/gene/51700
Set type: gene perturbation
Association: gene-gene associations by differential expression of gene A following perturbation of gene B
Measurement: gene expression by L1000 assay

Increased expression (249):
IFI27 KRT14 CXCL13 AQP3 AREG DNAJA3 KRT7 IFI6 KRT17 CXCL8 KRT23 IL32 DNAJC12 PTGER4 GCH1 DUSP5 HSPA1A SPATS2L HOPX ISG20 COG7 MAP7 KRT19 CA2 KLF6
ISG15 MMP11 HMOX1 PHLDA2 TFPI SAT1 PHLDA1 RSAD2 CEACAM1 DSP PTP4A1 MIR22HG TIPARP FABP5 STK17A DHRS2 CDKN1A PROM1 TSC22D1 IFNGR1 KLF10 SERPINB2 EIF2S3 CXCL2 HS2ST1
TM4SF1 PALLD HSPB8 FNDC3B HMGCS1 RELB JPT1 SNAI2 VCAM1 PERP JUNB FXYD3 NMD3 SMPDL3A GADD45A H2AC6 PMAIP1 EZR FABP4 TAP1 PFKP MCL1 CEACAM6 IFI44L SERPINB5
CEBPB BIRC3 RALA COQ10B ATF3 DDA1 PLIN2 CD55 S100A7 PI3 AMDHD2 RTN2 NPY1R IRF7 SLC39A14 HTATIP2 SSR3 SGK1 KRT5 MVP CASP7 AGT PLAU CREM S100A10
PPA1 GLRX MXRA7 TGM2 RAB32 ACTN1 MYC MYO1B RND3 MAGEA3 SLC20A1 H2AC8 HSD11B2 MYBPC1 JMJD6 H2BC5 S100P BTG3 PELO GTF2B CRYAB SCRG1 SLC31A2 NFKBIA MRPS30
LSM5 TNFSF10 GZMA NXT2 ACTA2 FSCN1 POLDIP2 KRT16 RGS2 RNF125 MARCKS S100A2 SPRED2 MAFF CST1 ZYX S100A14 IFIT1 MT1F ATP6V1C1 IFI44 TXN IFIT3 GCNT3 BCL3
MX1 TOX3 SLC22A5 LIMS1 SH3GLB1 NAB1 SLC39A8 CHIC2 NEU1 RAB9A H1-2 IL6 CCN3 CD69 FOSL2 ABCG1 RGS16 LAMC2 AK4 TIMP3 AZGP1 SERINC1 CCNG2 TENT5A GALNT3
TCTA KRT6B EIF5A PCDH17 CXCL10 EPCAM GABRP WASL RAB29 HIRA FEZ2 ITGA6 TNFRSF10B GOLT1B RAB1A IL6R MUC5B ITGAV GRAMD2B TRIM14 TUBB2A USP36 VEGFA SLPI KRT8
TMEM176B CLDN7 DKK1 NEDD9 IL1RN SERPINI1 RIPK2 TM2D1 ANTXR1 TMEM267 PPP1R15A DNAJB9 RAB33A CDIPT COL15A1 MSMO1 SLC30A1 CD59 TMEM59 CAMK2N1 TNIP1 DAXX MX2 DIO2 SOX9
ASPH SKAP2 RTP4 HPS5 SLC26A3 ADAMTS5 SLC25A46 REL HSD17B2 PARP12 MMP7 NR4A3 BAZ1A ARHGEF3 SLC27A2 KRT18 ME2 IGF2BP2 SLC6A14 MT1M SLC16A1 ADAM10 WT1 NRBF2

Decreased expression (249):
SSBP2, RPS4Y1, BMP4, BLNK, CHI3L1, FIS1, CDCA4, ALDH2, HMGB1, NTS, RERE, MYO5C, AUTS2, CSGALNACT1, PLBD1, MEF2C, MYBL2, CYP1B1, PRPF8, KDM5D, LTA4H, CBX5, TRMT5, MZB1, OLFM4,
CD9, CD320, IDH2, PAN2, FLOT2, MB, RAG1, PBX3, COLEC12, OPHN1, IARS2, IPO9, FAM111A, PCP4, METRN, HYOU1, WNT5B, KIF11, PIMREG, SORL1, KIF15, DACH1, NRN1, CHAC1, FBP1,
IGLL1, FOXM1, SALL2, POU2AF1, COL9A2, THYN1, PSRC1, ALDH1A1, VTCN1, CCNF, DCXR, CSK, ZBTB18, FTO, PCCA, CA9, DHRS3, SESN1, PKD2, COPS7A, SV2A, ZSCAN18, CTBP2, MYH10, AURKB,
TP53, PRUNE2, NCAPD2, ZFP36L1, GPC4, HADHA, SIRT3, PBX1, DNTT, ESR1, PNMA8A, TIMM22, TLR4, SLIT2, BIRC5, FMO2, REG1A, ATP1A2, TLN1, SLC35E2B, LEPR, IMPDH2, TECR, POLE, PER3,
PFKM, CYBB, GOT2, KCNJ2, DPYD, KCTD12, CADPS2, ADGRA3, SNRNP200, ARG2, ZC2HC1A, ACAT2, CRYBG3, MYOC, ERAP2, CCR2, MCM7, TIMELESS, DDR2, HERPUD1, LTBP1, ATP5MC2, COL1A2, FLRT3, FBXL7,
LRRC47, ATXN7L3B, TCL1B, FGFR3, NR1D2, TROAP, NANOG, BMP6, MTHFD1, DLGAP5, ABCC4, BMX, ZNF423, NUMA1, ANP32A, SMARCA1, SHMT1, SUOX, RAD51AP1, AKR1B1, LEF1, SF3B3, CYP26A1, GPSM2, ESPL1,
TADA2A, HS3ST3A1, KIF18B, IFRD2, DUOX2, APMAP, NVL, TARDBP, NEK2, HELLS, ITGA10, TPSAB1, IPO13, IRF4, CRLF1, CDCA3, PPIB, EIF1AY, PCGF2, CLSTN1, TRIM28, SRPX, EPHX1, CPB1, TMEM47,
PAFAH1B3, CIAO3, HPF1, KIF4A, LIN28A, PKP4, ICMT, IDE, CLC, DCAF10, NCAPD3, FGF2, COQ2, RXRA, ITGB3, HNRNPA1, NELL2, YKT6, EPN2, PAK1, PGD, LIG1, WDR6, SCG5, CASP10,
ARMCX2, INSIG1, ITGA4, TUBB4B, SRC, WNT5A, RCBTB2, CFI, ARHGDIB, CYP2E1, IFITM2, RFC2, E2F8, NUP133, CKAP4, LBR, TMEM39B, DEGS1, MDFIC, GINS2, OIP5, MLEC, TYRO3, PPP3CB, HMGN2,
MAGED1, FCGR2B, TRIM68, POLD2, DDX11, CCNB2, NUSAP1, WRAP53, DNMBP, NUCKS1, HJURP, GLB1L2, PRRC2A, NUDT11, BCKDHA, CAMP, NASP, BNC2, PRG2, SLC2A4RG, TXNIP, SPC25, ARHGAP33, LDOC1
